# CA-90-TK74_0.1uM

Organism: Homo sapiens
Source: Harmonizome dataset NIBR DRUG-seq U2OS MoA Box Gene Expression Profiles
Set type: drug perturbation
Association: gene-drug perturbation associations by differential expression of gene following drug perturbation
Measurement: gene expression by RNA-seq

Dose=0.1uM, Binds to hemoglobin, increases oxygen affinity thereby reducing sickling of cells (Novartis)

Increased expression (1):
TRMT112
